# CPC009 A549 24H-BRD-K74126469-10.0

Organism: Homo sapiens
Source: Enrichr library LINCS L1000 Chem Pert
Set type: genes differentially expressed after treatment with a drug or compound
Resource: https://clue.io/

Up-regulated or higher (45):
- THPO (thrombopoietin)
- AGL (amylo-alpha-1,6-glucosidase and 4-alpha-glucanotransferase)
- SYTL2 (synaptotagmin like 2)
- CLCNKB (chloride voltage-gated channel Kb)
- NCKAP1 (NCK associated protein 1)
- ATP6V1E1 (ATPase H+ transporting V1 subunit E1)
- IFT74 (intraflagellar transport 74)
- CYP1A2 (cytochrome P450 family 1 subfamily A member 2)
- ZSCAN18 (zinc finger and SCAN domain containing 18)
- FGA (fibrinogen alpha chain)
- ABHD6 (abhydrolase domain containing 6, acylglycerol lipase)
- TMEM106C (transmembrane protein 106C)
- CDC14B (cell division cycle 14B)
- GABRA6 (gamma-aminobutyric acid type A receptor subunit alpha6)
- CASQ2 (calsequestrin 2)
- KNL1 (kinetochore scaffold 1)
- RBM23 (RNA binding motif protein 23)
- HMOX1 (heme oxygenase 1)
- BAX (BCL2 associated X, apoptosis regulator)
- GPATCH1 (G-patch domain containing 1)
- CADM4 (cell adhesion molecule 4)
- IMPG1 (interphotoreceptor matrix proteoglycan 1)
- KIRREL1 (kirre like nephrin family adhesion molecule 1)
- RPAIN (RPA interacting protein)
- ARF6 (ARF GTPase 6)
- ACTL7A (actin like 7A)
- ULK2 (unc-51 like autophagy activating kinase 2)
- C6orf120 (chromosome 6 open reading frame 120)
- UTP25 (UTP25 small subunit processome component)
- LRP3 (LDL receptor related protein 3)
- NRXN2 (neurexin 2)
- ARHGEF4 (Rho guanine nucleotide exchange factor 4)
- TAPBPL (TAP binding protein like)
- EHBP1 (EH domain binding protein 1)
- KBTBD11 (kelch repeat and BTB domain containing 11)
- EPHA3 (EPH receptor A3)
- VIPAS39 (VPS33B interacting protein, apical-basolateral polarity regulator, spe-39 homolog)
- CCKAR (cholecystokinin A receptor)
- ARHGAP35 (Rho GTPase activating protein 35)
- CETN3 (centrin 3)
- ITSN1 (intersectin 1)
- DICER1 (dicer 1, ribonuclease III)
- PTPN12 (protein tyrosine phosphatase non-receptor type 12)
- ENPP1 (ectonucleotide pyrophosphatase/phosphodiesterase 1)
- MARCHF1 (membrane associated ring-CH-type finger 1)

Down-regulated or lower (116):
- EIF3J (eukaryotic translation initiation factor 3 subunit J)
- GYPA (glycophorin A (MNS blood group))
- ANXA2P2 (annexin A2 pseudogene 2)
- TPD52L2 (TPD52 like 2)
- EPOR (erythropoietin receptor)
- ANGPT2 (angiopoietin 2)
- BCL10 (BCL10 immune signaling adaptor)
- EAPP (E2F associated phosphoprotein)
- ACAT2 (acetyl-CoA acetyltransferase 2)
- BEND5 (BEN domain containing 5)
- IL6ST (interleukin 6 cytokine family signal transducer)
- APOOL (apolipoprotein O like)
- BCL6 (BCL6 transcription repressor)
- TOP2A (DNA topoisomerase II alpha)
- REX1BD (required for excision 1-B domain containing)
- ATP9B (ATPase phospholipid transporting 9B)
- CYB561 (cytochrome b561)
- FOXI1 (forkhead box I1)
- DAAM2 (dishevelled associated activator of morphogenesis 2)
- MLEC (malectin)
- CCND3 (cyclin D3)
- DUSP3 (dual specificity phosphatase 3)
- BTK (Bruton tyrosine kinase)
- GAP43 (growth associated protein 43)
- BCAN (brevican)
- ZNHIT2 (zinc finger HIT-type containing 2)
- APOE (apolipoprotein E)
- CXCR4 (C-X-C motif chemokine receptor 4)
- CENPN (centromere protein N)
- ITGB4 (integrin subunit beta 4)
- ACSL5 (acyl-CoA synthetase long chain family member 5)
- MAPKBP1 (mitogen-activated protein kinase binding protein 1)
- GAS8-AS1 (GAS8 antisense RNA 1)
- JUN (Jun proto-oncogene, AP-1 transcription factor subunit)
- ARL3 (ARF like GTPase 3)
- COL4A1 (collagen type IV alpha 1 chain)
- COPS8 (COP9 signalosome subunit 8)
- ASRGL1 (asparaginase and isoaspartyl peptidase 1)
- ZPBP (zona pellucida binding protein)
- PTP4A2 (protein tyrosine phosphatase 4A2)
- PRB1 (proline rich protein BstNI subfamily 1)
- XK (X-linked Kx blood group antigen, Kell and VPS13A binding protein)
- CCDC85B (coiled-coil domain containing 85B)
- POLR1HASP (POLR1H antisense, pseudogene)
- LIN7A (lin-7 cell polarity scaffold A)
- CDK1 (cyclin dependent kinase 1)
- LAMA3 (laminin subunit alpha 3)
- KHDC4 (KH domain containing 4, pre-mRNA splicing factor)
- ANK2 (ankyrin 2)
- CASP3 (caspase 3)
- PSME2 (proteasome activator subunit 2)
- PUM2 (pumilio RNA binding family member 2)
- MAMLD1 (mastermind like domain containing 1)
- MTCL1 (microtubule crosslinking factor 1)
- CCKBR (cholecystokinin B receptor)
- ZSCAN12 (zinc finger and SCAN domain containing 12)
- ADAM28 (ADAM metallopeptidase domain 28)
- HLTF (helicase like transcription factor)
- CCHCR1 (coiled-coil alpha-helical rod protein 1)
- RXYLT1 (ribitol xylosyltransferase 1)
- AKAP13 (A-kinase anchoring protein 13)
- BHMT2 (betaine--homocysteine S-methyltransferase 2)
- CLDN5 (claudin 5)
- KRT5 (keratin 5)
- CENPM (centromere protein M)
- HLF (HLF transcription factor, PAR bZIP family member)
- PYGL (glycogen phosphorylase L)
- ZNF783 (zinc finger protein 783)
- INPP1 (inositol polyphosphate-1-phosphatase)
- ADM (adrenomedullin)
- ABCG1 (ATP binding cassette subfamily G member 1)
- ZNF839 (zinc finger protein 839)
- GNL3L (G protein nucleolar 3 like)
- ACOX1 (acyl-CoA oxidase 1)
- DUSP7 (dual specificity phosphatase 7)
- CCDC81 (coiled-coil domain containing 81)
- C2 (complement C2)
- PKLR (pyruvate kinase L/R)
- WNT7A (Wnt family member 7A)
- VAT1 (vesicle amine transport 1)
- COPZ2 (coat protein complex I subunit zeta 2)
- CAPG (capping actin protein, gelsolin like)
- HNRNPA3 (heterogeneous nuclear ribonucleoprotein A3)
- MAP2K2 (mitogen-activated protein kinase kinase 2)
- WSB2 (WD repeat and SOCS box containing 2)
- ZRSR2 (zinc finger CCCH-type, RNA binding motif and serine/arginine rich 2)
- PGRMC1 (progesterone receptor membrane component 1)
- BOP1 (BOP1 ribosomal biogenesis factor)
- BTBD3 (BTB domain containing 3)
- FRZB (frizzled related protein)
- MISP (mitotic spindle positioning)
- HCG4B (HLA complex group 4B)
- MTMR7 (myotubularin related protein 7)
- DUSP4 (dual specificity phosphatase 4)
- ARFGEF1 (ARF guanine nucleotide exchange factor 1)
- BABAM2 (BRISC and BRCA1 A complex member 2)
- CDC42EP1 (CDC42 effector protein 1)
- BCKDK (branched chain keto acid dehydrogenase kinase)
- NPRL2 (NPR2 like, GATOR1 complex subunit)
- PUDP (pseudouridine 5'-phosphatase)
- SLC37A4 (solute carrier family 37 member 4)
- ANXA2P1 (annexin A2 pseudogene 1)
- CHD8 (chromodomain helicase DNA binding protein 8)
- PPP2R5D (protein phosphatase 2 regulatory subunit B'delta)
- CUL4A (cullin 4A)
- NCR3 (natural cytotoxicity triggering receptor 3)
- DOCK6 (dedicator of cytokinesis 6)
- KIF20A (kinesin family member 20A)
- HMBS (hydroxymethylbilane synthase)
- FNDC3A (fibronectin type III domain containing 3A)
- BTRC (beta-transducin repeat containing E3 ubiquitin protein ligase)
- CCDC15 (coiled-coil domain containing 15)
- TCEA2 (transcription elongation factor A2)
- GAS1 (growth arrest specific 1)
- TMEM109 (transmembrane protein 109)
- ZP2 (zona pellucida glycoprotein 2)
